# CPC018 HT29 6H-anafranil-10.0

Organism: Homo sapiens
Source: Enrichr library LINCS L1000 Chem Pert
Set type: genes differentially expressed after treatment with a drug or compound
Resource: https://clue.io/

Up-regulated or higher (22):
- ARHGAP28 (Rho GTPase activating protein 28)
- BATF (basic leucine zipper ATF-like transcription factor)
- CBFA2T2 (CBFA2/RUNX1 partner transcriptional co-repressor 2)
- ABL1 (ABL proto-oncogene 1, non-receptor tyrosine kinase)
- EHMT1 (euchromatic histone lysine methyltransferase 1)
- MELK (maternal embryonic leucine zipper kinase)
- HSPH1 (heat shock protein family H (Hsp110) member 1)
- CGREF1 (cell growth regulator with EF-hand domain 1)
- FUBP1 (far upstream element binding protein 1)
- FYN (FYN proto-oncogene, Src family tyrosine kinase)
- DENR (density regulated re-initiation and release factor)
- DSG2 (desmoglein 2)
- CLPX (caseinolytic mitochondrial matrix peptidase chaperone subunit X)
- APIP (APAF1 interacting protein)
- RRN3 (RNA polymerase I transcription factor RRN3)
- ZNF821 (zinc finger protein 821)
- CA12 (carbonic anhydrase 12)
- IGHM (immunoglobulin heavy constant mu)
- CACYBP (calcyclin binding protein)
- NAXD (NAD(P)HX dehydratase)
- BBX (BBX high mobility group box domain containing)
- NOTCH1 (notch receptor 1)

Down-regulated or lower (3):
- ATP2B3 (ATPase plasma membrane Ca2+ transporting 3)
- COLEC12 (collectin subfamily member 12)
- PGAM1 (phosphoglycerate mutase 1)
